Organism: Homo sapiens
Source: Enrichr library Table Mining of CRISPR Studies
Set type: hits from tables of published CRISPR screens

Genes (32):
- IL1RN (interleukin 1 receptor antagonist)
- FGFBP1 (fibroblast growth factor binding protein 1)
- KISS1R (KISS1 receptor)
- ITGB3 (integrin subunit beta 3)
- CDH6 (cadherin 6)
- MST1R (macrophage stimulating 1 receptor)
- CDH1 (cadherin 1)
- IGF1 (insulin like growth factor 1)
- TMEM132A (transmembrane protein 132A)
- IL1B (interleukin 1 beta)
- CTSL (cathepsin L)
- SSTR2 (somatostatin receptor 2)
- CDKN2A (cyclin dependent kinase inhibitor 2A)
- VCAN (versican)
- FLT4 (fms related receptor tyrosine kinase 4)
- MAP1B (microtubule associated protein 1B)
- COL3A1 (collagen type III alpha 1 chain)
- WNT11 (Wnt family member 11)
- MMP13 (matrix metallopeptidase 13)
- MMP3 (matrix metallopeptidase 3)
- WNT5B (Wnt family member 5B)
- MTSS1 (MTSS I-BAR domain containing 1)
- DSC2 (desmocollin 2)
- TGFB2 (transforming growth factor beta 2)
- MMP9 (matrix metallopeptidase 9)
- SOX10 (SRY-box transcription factor 10)
- DSP (desmoplakin)
- TSHR (thyroid stimulating hormone receptor)
- CDH11 (cadherin 11)
- ITGA7 (integrin subunit alpha 7)
- RORB (RAR related orphan receptor B)
- FGFR4 (fibroblast growth factor receptor 4)

Gene list: Cells overexpressing cry control change, PMC6739962 (Table2)
Study: PMC6739962
